Organism: Homo sapiens
Source: Enrichr library MCF7 Perturbations from GEO
Set type: genes differentially expressed in MCF7 cells after a perturbation
Resource: http://www.ncbi.nlm.nih.gov/geo/

Up-regulated or higher (248):
H2AC14 B3GNT1 XAF1 SCO2 LY6G5C GALNT6 LINC00963 LRCH1 PTBP2 SLC67A1 H2BC8 SYNE3 TMPRSS3 EPHA2 ZNF185 IGF2BP2 SPRR1B LOC727893 FAM3C TSC1 BTBD3 EHD1 IFT22 SCYL3 C2CD2
AHNAK2 FAM86B1 SUSD6 ENTPD7 NACC2 TP53TG3D ANXA8 H3C10 CCNA1 RABL2A TPK1 RALGPS1 TMEM43 ERCC1 DYNLRB1 PLSCR3 ENC1 ACOX2 H2AC17 ATP8A2 MOK GPR65 PRSS22 TTLL1 COQ4
ABAT PRKAB2 PPL FA2H CSTPP1 ACYP2 DYNC2LI1 WARS1 COL5A1 SPOCK1 H2BC21 SP110 PARP12 HOXA5 ANXA1 KLHL36 CLIC3 ZSCAN31 CHGA NT5E ISG15 FDXR RABEPK IFIT1 H3C4
EFNA3 WDR73 MAFB NBEA POGLUT1 EFEMP1 ANKEF1 S100A8 PPT2 RPL23AP7 TBC1D3C OXTR PGBD5 SLC31A2 CUEDC1 HS1BP3 RNF25 ENDOG PKIG CRISPLD2 ZNF8 CCNG1 H1-2 AFG3L2 RNF41
CHST11 TOLLIP H2AC6 PCYOX1L ZNF34 DNAL4 PAPSS2 TCHH TLCD3A PIGH PITPNA H2BC5 FAM174C DDAH1 STARD5 ACTA2 CSTB DNAAF11 GPR87 RASGRP1 FADS3 RPL31P18 SERPINB5 H2AC8 PPP1R10
ZNF606 TSPAN5 COBL PARD6B IQCK NXN CEBPA ASL SAA2 SGK1 KIF5C ZMAT3 PTPRG KRT23 H2AC19 HHEX PPP1R3D KLK6 PDZK1 CAMTA1 MIPEP RAI14 ZNHIT2 ADPGK APOLD1
METTL22 UXS1 STC1 FUCA1 PGCKA1 ANXA3 PIK3C2B LYPD1 TLR5 GBF1 SNCAIP PRKX RIGI WDR19 AOPEP MX1 H2AC25 SLC24A3 PIERCE1 IRF9 NUDT6 C1orf54 H4C15 RGS19 ELL3
IFT70A CDKL3 ARL4A SLC17A5 CYB5R1 DDX60 ZNF189 ACVR2A HERC6 CSNK2A2 HSD17B10 DSCAM SH3BGR ADCY9 BBOF1 GJB5 POMT1 DDB2 JHY CAV1 C11orf71 CEL TAP1 FANCF H4C8
BST2 CDK5 EPHA4 ZNF750 EGLN1 KIF3B BBS1 MAP6D1 NHLH2 YIF1A LOXL1 MAP9 PLEKHB2 H2BC4 S100A7 RBKS PLPP3 ABCA12 SLC36A1 SLC26A2 NCOA1 ZDHHC11 PDGFA SERPINF1 MGLL
HTR1E MEN1 TRIM52 H1-6 PIKFYVE SHFL PEX11A LIF NEK11 DZANK1 H2AC11 OAS1 ABCA11P BATF GALNS MCAT TMEM131L HECTD3 TP53I3 DSE GOLGA3 FAS BLNK

Down-regulated or lower (352):
ABCC6P2 ABHD5 ACLY ADAR AGPAT5 AIDA AIP ANKRA2 ANP32A AP5M1 APPL1 ARHGAP11A ASB9 ASF1A ASF1B ASMTL ASNSD1 ASRGL1 ATAD2 ATP11B ATP6V0E2 AURKA B3GALNT1 B4GALT5 BARD1
BCLAF1 BIRC5 BLM BRCA2 BRIP1 BUB1B CA2 CA8 CAP1 CASP7 CCDC15 CCNA2 CCNB2 CCND1 CCNE2 CCP110 CDC25C CDC45 CDC50A CDC6 CDC7 CDCA3 CDCA4 CDK1 CDT1
CENPI CENPM CENPQ CENPU CEP152 CETN2 CHAF1B CHEK1 CILK1 CKAP2 CKS1B CLDND1 COPS7A COX15 CPAP CRTAP CRTC3 CSRP2 CTBP2 CTDSP2 CTSV CYB5B DBNDD1 DCK DCLRE1A
DCP2 DDHD2 DEPDC1 DHRS2 DLEU2L DLGAP5 DNA2 DNAJB9 DRAM1 DSG2 DSN1 DTL DUSP13B E2F8 EFHD1 EID1 EIF1AX EIF1AXP1 EIF4A3 ELAPOR1 ELK3 EPS15 ERCC6L EXO1 EXOC5
EXOSC9 FAIM FAM169A FANCG FANCI FANCL FAR2 FBXO5 FDPSP5 FEN1 FIRRM FZD6 GABPB1-IT1 GET1 GINS2 GMNN GNPDA1 GPER1 GPR19 GPX2 H4C3 HACD2 HADH HAUS6 HDGFL3
HELLS HIF1AN HLTF HMG20A HMGB1P1 HMGB2 HMGB3P1 HMGN3 HMMR HNRNPA0 HNRNPA3 HSF1 HSPA1B HSPA2 HSPE1 HSPH1 IER3 IGSF3 IMPACT INSIG1 JADE3 JPT2 KCNK15 KIF11 KIF14
KIF15 KIF20B KIF22 KIF2C KIF5B KLHDC10 KNTC1 LBR LIG1 LIPA LOC442367 LOC642846 LOC643576 LOC648390 LOC653972 LOC728866 LOC730101 LOC732360 LOC81691 LRRC59 LSM2 LSR MAD2L1 MAGT1 MANEA
MANSC1 MAP4K5 MARCKS MATN3 MBNL3 MBTPS1 MCM10 MCM2 MCM3 MCM4 MCM5 MCM6 MCM7 MCUB ME1 MED21 MELK MEST MFN1 MGAT4A MIS18BP1 MMD MSMB MTARC1 MTDH
MYBL1 MYBL2 NAV2 NCAPD3 NCAPG NCAPG2 NCAPH NEDD4 NEIL3 NEK7 NEK9 NET1 NHLRC2 NIT1 NMD3 NQO1 NR4A2 NRDC NSMCE4A NT5C2 NUP58 NUP62 NUSAP1 OAT OAZ2
OBI1 OIP5 OLFML2A OPA1 ORC1 ORC6 OXSR1 PBK PCDH8 PCLAF PCMTD2 PCNA PCNP PDCL PEA15 PECR PEF1 PGRMC1 PIMREG PIR PKMYT1 PLAG1 PLK4 PMP22 POLA2
POLE2 POLQ POP1 PPIP5K2 PRC1 PREPL PRIM1 PRKD3 PRPS1 PSMC3IP PTTG1IP QKI QTRT2 RAB29 RAD51AP1 RAD54B RANBP9 RAP1B RBBP5 RBM12 RECQL RETREG3 RFC2 RFC3 RFC4
RFC5 RMI1 ROBO3 RPA1 RPS4XP7 RPS6KA5 RRM1 RRM2 RSRC1 RTN3 SACM1L SAXO6 SCAMP1 SDC1 SEH1L SELENBP1 SERHL SERP1 SERPINH1 SHCBP1 SIRT1 SLC11A2 SLC1A1 SLC25A32 SLC25A40
SLC35A5 SLC38A6 SLK SMC2 SMC3 SNRPB SOAT1 SPC25 SPDL1 SPIN1 SRD5A3 SRGAP2 STIL STK26 SYT17 TACC1 TAF13 TAF5 TAF9B TASOR TATDN2 TBC1D16 TIPIN TK1 TMEM123
TMEM230 TMEM97 TMEM9B TMPO TMSB15A TOP2A TRAM2 TSPYL1 TTI1 TTK TUBB UBE2K UBE2W UBE2Z UBXN2B UNG USP46 VANGL1 VRK1 WDHD1 WDR82 WSB2 ZBTB10 ZFAND1 ZMYM1
ZWILCH ZWINT

Gene set: HSF1 shRNA GSE38232 mcf7:426
Study: GSE38232
